Organism: Homo sapiens
Source: CM4AI KOLF21J CRISPRi Gene Perturbation Atlas, Harmonizome

Up-regulated genes (230):
GPR50 MYL2 CHAT MYOT ST7L FAM90A12 PRPH2 PRR11 SAMD7 ITK MUC5AC ZNF648 GNAI1 SOHLH1 MYH6 HYAL4 PAX8 SCGN ATPAF1 SOD1 CLCF1 TRIM14 FKBP1C IRF5 TDRD9
RNASE6 SCGB3A2 OR52N4 ZBTB26 CABP7 SPATA31F3 LPA ODF4 DLG3 ALDH3B1 CNGB1 SLCO1C1 ACTL10 GATA2 FIBCD1 TBC1D3I BTNL3 APOD PRR18 EIF2AK3 NEUROD1 TNFRSF19 LOC122526780 IL5 HHIPL2
PBOV1 SAG MCHR2 ACVRL1 F2RL2 TOMM20L RD3 FAM81B MORC4 FABP4 CDRT15 C15orf62 ICAM2 HTR1E BIRC3 GJD2 KLHL33 EXOC1L RBM20 KRABD1 KPNB1 MTERF1 OR5B2 CATSPER3 NOXO1
ADGRF4 AMER1 GDF11 SH2D6 LGALS7 STOX1 TRIM55 NMUR1 C9orf57 SPDYC DLX1 ANKRD62 HSF4 FPR2 ADRB1 RSU1 MST1R CCDC187 SLC22A7 ZNF519 C4orf46 SMIM22 GNAL SLC6A9 ABCA9
H4C14 MSX2 MARF1 RBBP8NL RAC3 PRMT6 TMEM45A SLC13A4 SLC67A1 LRRN4CL HOXB3 FAM222A OLIG3 TMEM235 SLITRK6 SBK3 TSR3 PFDN1 TAS2R1 TLR4 NIP7 DCAF8L2 CELF6 ZNF511 SH2D1B
NKX2-5 IRF4 RNF17 NYX SPINK13 SUPT20HL1 VSIR CTSE LTA PCDHGB5 NEUROD2 CACNA2D4 CCR8 TRPV5 MAGEC1 HRH4 ADGRG1 HAND1 FETUB SHLD2 PSMA8 COLEC10 RNASE7 ZC2HC1B PRCC
CTSW RNF222 DMRT2 C1orf162 P2RX6 LY96 SPSB3 DNAAF11 AGTR1 BOLA2 TMBIM4 TBC1D26 HSPA6 OR52H1 CCZ1B MROH2A OR2J3 TRIML1 BHLHA9 HOMER3 IZUMO1 ZNF804B ITPKC SLC9A5 MYBPHL
CLEC12A NRGN GNA15 KCNC2 TAS2R46 DRD2 ABCC11 ADAMTSL2 FBXO39 GNPAT RGS10 SLCO2B1 CALCOCO1 CUZD1 C10orf53 NOD2 ZNF80 RASSF10 OR8J1 LOC124900192 CASP4 PTTG2 CTRC SLC26A4 COX7A1
TICAM1 FASN XCL1 C2CD4A ZNF526 LRRN4 MAP3K2 SEPTIN4 HAO2 KNG1 CUX2 SETSIP SPAG7 ZNF677 SCML4 PTER WFDC11 GPR37L1 SUN1 A3GALT2 C1orf226 HNF1A GLUL PPP1R14D WFDC3
GIMAP4 GABRA6 THPO USP26 RPS6KB2

Silenced gene: GNAI2
